Organism: Homo sapiens
Source: Harmonizome dataset Tahoe Therapeutics Tahoe 100M Perturbation Atlas
Set type: drug perturbation
Association: gene-drug perturbation associations by differential expression of gene following drug perturbation
Measurement: gene expression by RNA-seq

Increased expression (100):
GBE1, RPL3, CAMTA1, RPS2, ANKRD12, BNIP3, CENPF, PRELID2, HIVEP2, TOP2A, GOLGA4, RBPJ, BNIP3L, AGAP1, SDK1, ZNF292, KTN1, SOX6, ANKRD36, MKI67, TMF1, KDM4C, HELZ, NAV2, UBA6,
TPD52, ZNF608, ZNF451, EEF1A1, HSP90AA1, RALGAPA2, CKAP5, NPM1, FAM13A, BRD2, CABIN1, H1-4, PFKFB4, PCBP2, CSF1, CAMK1D, SRP54, HILPDA, ENO2, SBF2, INSIG2, MXI1, NBEAL1, EZR, KIF5C,
NAMPT, P4HA1, GLS2, HERC4, SPTAN1, XPO1, ASPH, DENND5A, TENT4A, RRM2, RFC3, RPL21, PPP3CA, HJURP, CENPE, APLP2, EGLN1, SMC4, KDM6A, RNF24, RPS12, TBC1D22A, CNOT4, RCOR1, P4HB,
SNAPC3, CRIM1, ERRFI1, NDRG1, NUP58, TMEM14B, LMCD1, QKI, YAP1, PEX3, AKAP9, MT2A, ANXA1, DIPK2A, BCLAF1, CNNM2, ASCC3, DENND4A, TSC22D2, FLNB, KIF13A, ENO1, ADAM17, ESYT2, TPX2

Decreased expression (100):
VCL HSPA5 GAPDH FOXP1 EGFR PKM SCD TMSB4X AHNAK ENOX1 B3GALT1 LOC112694756 TPT1 CPED1 STAT1 RPL35A S100A6 PABPC1 NFAT5 EEF2 NBEA PTMA PDE4D LDHA TNFRSF11B
ZFAND3 GLI3 ACTG1 MINDY2 ZMYND8 RBMS3 INPP4B NFE2L2 CYB5B DOCK3 HDLBP RPS24 OSMR RIGI PARP14 NPAS2 TXNRD1 GCNT1 S100A4 MTHFD1L ZEB1 PRG2 RTN4 HLA-B SSBP2
RPL23 SLC38A2 EIF2S2 TCF12 ANK2 DLG1 PARD3 PHF14 KPNB1 NF1 CDC42BPA RPL13A RPLP1 EIF4G3 PLEKHA4 PPP1R9A IFI6 MYO5C SLC7A11 ANKRD11 RPLP2 IMMP2L LARP1 TBCA CMSS1
CALR ZNF438 FHAD1 RPLP0 ADAM10 TRERF1 RPS23 RPL11 GNB1 GARS1 RHOA CAMKMT ZBTB20 ACACA ADNP AGPAT3 LOXL3 RPL34 RPS21 PTPRG RPL27A SLC1A3 EIF2AK2 RPS6 ZNFX1

Gene set: Talc_SNU-1
Talc perturbation in SNU-1 cell line (Tahoe Therapeutics)
